CRCGN009_HEPG2_24H:A13
Homo sapiens, Harmonizome dataset Carcinogenome Chemical Perturbation Carcinogenicity Signatures

o-aminoazotoluene 40.0 um perturbation at 24 h in HEPG2 (Carcinogenome)

Set type: small molecule perturbation
Association: gene-small molecule perturbation associations by differential expression of gene following small molecule perturbation
Measurement: gene expression by L1000 assay

Increased expression (127):
ABHD4, TXNRD1, UBQLN2, RAP1GAP, HERC6, NUCB2, CHMP6, VAT1, CDPF1, MINDY1, RRS1, MVP, RPS6KA1, SQSTM1, ABCB6, LSR, PCK2, RFNG, AXIN1, TIAM1, PHKA1, ZFP36, INPP1, UGDH, ANKRD10,
SKIC2, MTHFD2, PPARG, GNAI1, NOTCH1, ABCC5, TIPARP, POLD4, PRKCD, KEAP1, NFKBIA, SRC, CCDC86, ABL1, NR1H2, CLPX, DNAJB2, NOSIP, GFOD1, NANOS3, STX4, HMG20B, CHN1, LPGAT1, PNKP,
YIPF3, GSTZ1, TRIB3, GTPBP2, LCN2, RUSF1, FAH, MAPKAPK2, RPP38, TERF2IP, MAP7, SPATA20, PYGL, UBE3C, KIFBP, METTL25B, LOC122526780, MGAT4B, RIPK1, NPDC1, CCDC92, DHX16, SPDEF, CYTH1, NFKBIL1,
GTF3C1, GPER1, TBP, KDM5A, MKNK1, SOCS2, OAS3, FOXO4, TRADD, CDC45, P4HTM, AARS1, GCLC, TMEM184B, PMM2, TRIM16, PTPN6, TNFRSF21, ZDHHC11B, RAB11FIP1, SETD1A, FAM50A, ZNF451, MGRN1, FOXJ3,
NPIPB5, MED15, KLHL21, NUDT9, EIF4EBP1, PLK3, OSGIN1, ERCC5, CARS1, CYP1A1, CEBPB, BLCAP, BYSL, SBDS, ZNF282, ATF3, NIT1, ZNF74, RBM15B, CBR1, MEST, ADO, CEP57, CDR2L, SLC1A5,
FBXW4, ZNF768

Decreased expression (140):
- SLC35F2 (solute carrier family 35 member F2)
- CCNB1 (cyclin B1)
- PLEKHJ1 (pleckstrin homology domain containing J1)
- CDC20 (cell division cycle 20)
- TCTN1 (tectonic family member 1)
- CNDP2 (carnosine dipeptidase 2)
- PLK1 (polo like kinase 1)
- POLE2 (DNA polymerase epsilon 2, accessory subunit)
- CDK1 (cyclin dependent kinase 1)
- PSRC1 (proline and serine rich coiled-coil 1)
- TLR4 (toll like receptor 4)
- CD320 (CD320 molecule)
- ADI1 (acireductone dioxygenase 1)
- ITGAE (integrin subunit alpha E)
- RPIA (ribose 5-phosphate isomerase A)
- CCNA2 (cyclin A2)
- AURKB (aurora kinase B)
- ALDOC (aldolase, fructose-bisphosphate C)
- HAT1 (histone acetyltransferase 1)
- MYBL2 (MYB proto-oncogene like 2)
- MELK (maternal embryonic leucine zipper kinase)
- UBE2C (ubiquitin conjugating enzyme E2 C)
- ACAA1 (acetyl-CoA acyltransferase 1)
- ZNF274 (zinc finger protein 274)
- PECR (peroxisomal trans-2-enoyl-CoA reductase)
- TLCD3A (TLC domain containing 3A)
- HMGA2 (high mobility group AT-hook 2)
- PGAM4 (phosphoglycerate mutase family member 4)
- PSMG1 (proteasome assembly chaperone 1)
- SOAT2 (sterol O-acyltransferase 2)
- BIRC5 (baculoviral IAP repeat containing 5)
- TOP2A (DNA topoisomerase II alpha)
- STMN1 (stathmin 1)
- RFC2 (replication factor C subunit 2)
- PCNA (proliferating cell nuclear antigen)
- LDHD (lactate dehydrogenase D)
- TOMM34 (translocase of outer mitochondrial membrane 34)
- FDFT1 (farnesyl-diphosphate farnesyltransferase 1)
- AURKA (aurora kinase A)
- SUV39H1 (SUV39H1 histone lysine methyltransferase)
- HMGCR (3-hydroxy-3-methylglutaryl-CoA reductase)
- LAP3 (leucine aminopeptidase 3)
- LBR (lamin B receptor)
- PEG10 (paternally expressed 10)
- CCNB2 (cyclin B2)
- EGF (epidermal growth factor)
- ENOPH1 (enolase-phosphatase 1)
- MNAT1 (MNAT1 component of CDK activating kinase)
- YKT6 (YKT6 vesicular SNARE protein)
- EPB41L2 (erythrocyte membrane protein band 4.1 like 2)
- PKIG (cAMP-dependent protein kinase inhibitor gamma)
- OXA1L (OXA1L mitochondrial inner membrane insertase)
- GTF2A2 (general transcription factor IIA subunit 2)
- FABP5 (fatty acid binding protein 5)
- PCCB (propionyl-CoA carboxylase subunit beta)
- ZNF586 (zinc finger protein 586)
- SMC4 (structural maintenance of chromosomes 4)
- DLGAP5 (DLG associated protein 5)
- SPAG4 (sperm associated antigen 4)
- MAP4K4 (mitogen-activated protein kinase kinase kinase kinase 4)
- DNM1L (dynamin 1L)
- CDCA3 (cell division cycle associated 3)
- COQ3 (coenzyme Q3, methyltransferase)
- HMGCS1 (3-hydroxy-3-methylglutaryl-CoA synthase 1)
- TMEM97 (transmembrane protein 97)
- CHMP4B (charged multivesicular body protein 4B)
- CHEK2 (checkpoint kinase 2)
- HMMR (hyaluronan mediated motility receptor)
- G3BP1 (G3BP stress granule assembly factor 1)
- ICAM3 (intercellular adhesion molecule 3)
- GPC5 (glypican 5)
- PARP1 (poly(ADP-ribose) polymerase 1)
- HDAC2 (histone deacetylase 2)
- CENPE (centromere protein E)
- SLC25A13 (solute carrier family 25 member 13)
- NUP85 (nucleoporin 85)
- CENPA (centromere protein A)
- KIF15 (kinesin family member 15)
- DBF4 (DBF4-CDC7 kinase regulatory subunit)
- FASTKD5 (FASTK mitochondrial RNA regulator 5)
- DEPDC1 (DEP domain containing 1)
- CKS1B (CDC28 protein kinase regulatory subunit 1B)
- INPP5F (inositol polyphosphate-5-phosphatase F)
- GLDC (glycine decarboxylase)
- LSM5 (LSM5 homolog, U6 small nuclear RNA and mRNA degradation associated)
- FHL2 (four and a half LIM domains 2)
- NUP93 (nucleoporin 93)
- SPDL1 (spindle apparatus coiled-coil protein 1)
- ZW10 (zw10 kinetochore protein)
- POU4F2 (POU class 4 homeobox 2)
- POLR1A (RNA polymerase I subunit A)
- USP39 (ubiquitin specific peptidase 39)
- KIF4A (kinesin family member 4A)
- NCAPD2 (non-SMC condensin I complex subunit D2)
- XRCC4 (X-ray repair cross complementing 4)
- KPNA2 (karyopherin subunit alpha 2)
- FBXO5 (F-box protein 5)
- PXMP2 (peroxisomal membrane protein 2)
- ARHGAP19 (Rho GTPase activating protein 19)
- MRPL12 (mitochondrial ribosomal protein L12)
- HS2ST1 (heparan sulfate 2-O-sulfotransferase 1)
- RYR3 (ryanodine receptor 3)
- POLR2I (RNA polymerase II subunit I)
- COL3A1 (collagen type III alpha 1 chain)
- TCERG1 (transcription elongation regulator 1)
- IMPACT (impact RWD domain protein)
- IER3 (immediate early response 3)
- MLF1 (myeloid leukemia factor 1)
- FPGT (fucose-1-phosphate guanylyltransferase)
- BMX (BMX non-receptor tyrosine kinase)
- ECHDC1 (ethylmalonyl-CoA decarboxylase 1)
- TRMT5 (tRNA methyltransferase 5)
- ISOC1 (isochorismatase domain containing 1)
- MYH10 (myosin heavy chain 10)
- PNRC2 (proline rich nuclear receptor coactivator 2)
- TXNDC9 (thioredoxin domain containing 9)
- TCEAL4 (transcription elongation factor A like 4)
- PBK (PDZ binding kinase)
- ERCC6L (ERCC excision repair 6 like DNA helicase)
- MTFR1 (mitochondrial fission regulator 1)
- DERA (deoxyribose-phosphate aldolase)
- EFHD2 (EF-hand domain family member D2)
- MYCBP (MYC binding protein)
- S100A4 (S100 calcium binding protein A4)
- ARHGAP11A (Rho GTPase activating protein 11A)
- SPC25 (SPC25 component of NDC80 kinetochore complex)
- ZDHHC6 (zDHHC palmitoyltransferase 6)
- CDK4 (cyclin dependent kinase 4)
- GTPBP8 (GTP binding protein 8)
- AKR7A2 (aldo-keto reductase family 7 member A2)
- CDCA8 (cell division cycle associated 8)
- TAF5 (TATA-box binding protein associated factor 5)
- SMNDC1 (survival motor neuron domain containing 1)
- ENO1 (enolase 1)
- HACD3 (3-hydroxyacyl-CoA dehydratase 3)
- FLG (filaggrin)
- COL1A2 (collagen type I alpha 2 chain)
- NEK2 (NIMA related kinase 2)
- OIP5 (Opa interacting protein 5)
- EMC9 (ER membrane protein complex subunit 9)
